# LJP005 MCF10A 3H-TG-101348-10

Organism: Homo sapiens
Source: Enrichr library LINCS L1000 Chem Pert
Set type: genes differentially expressed after treatment with a drug or compound
Resource: https://clue.io/

Up-regulated or higher (81):
- ABCD3 (ATP binding cassette subfamily D member 3)
- ACSL3 (acyl-CoA synthetase long chain family member 3)
- ADD3 (adducin 3)
- AKR7A2 (aldo-keto reductase family 7 member A2)
- ALDOC (aldolase, fructose-bisphosphate C)
- APOD (apolipoprotein D)
- ATF3 (activating transcription factor 3)
- ATP1B1 (ATPase Na+/K+ transporting subunit beta 1)
- ATP2A3 (ATPase sarcoplasmic/endoplasmic reticulum Ca2+ transporting 3)
- BACE2 (beta-secretase 2)
- BNIP3L (BCL2 interacting protein 3 like)
- CD36 (CD36 molecule (CD36 blood group))
- CDKN1A (cyclin dependent kinase inhibitor 1A)
- CDS1 (CDP-diacylglycerol synthase 1)
- CEMIP2 (cell migration inducing hyaluronidase 2)
- CEP15 (centrosomal protein 15)
- CLIC3 (CLIC family member 3)
- CRISPLD2 (cysteine rich secretory protein LCCL domain containing 2)
- CTH (cystathionine gamma-lyase)
- DDR2 (discoidin domain receptor tyrosine kinase 2)
- DEPP1 (DEPP autophagy regulator 1)
- DNAJB1 (DnaJ heat shock protein family (Hsp40) member B1)
- EGR1 (early growth response 1)
- EGR3 (early growth response 3)
- ETV1 (ETS variant transcription factor 1)
- FGL2 (fibrinogen like 2)
- FOS (Fos proto-oncogene, AP-1 transcription factor subunit)
- FOSB (FosB proto-oncogene, AP-1 transcription factor subunit)
- GADD45B (growth arrest and DNA damage inducible beta)
- GEM (GTP binding protein overexpressed in skeletal muscle)
- GSTM3 (glutathione S-transferase mu 3)
- H1-2 (H1.2 linker histone, cluster member)
- H2AC6 (H2A clustered histone 6)
- H2BC12 (H2B clustered histone 12)
- H2BC12L (H2B clustered histone 12 like)
- H2BC5 (H2B clustered histone 5)
- HOXA5 (homeobox A5)
- HSPA2 (heat shock protein family A (Hsp70) member 2)
- HSPA6 (heat shock protein family A (Hsp70) member 6)
- IDH2 (isocitrate dehydrogenase (NADP(+)) 2)
- IER5 (immediate early response 5)
- IGL (immunoglobulin lambda locus)
- INSIG1 (insulin induced gene 1)
- JUNB (JunB proto-oncogene, AP-1 transcription factor subunit)
- KIF2C (kinesin family member 2C)
- KLF2 (KLF transcription factor 2)
- KLHL21 (kelch like family member 21)
- MAN1A1 (mannosidase alpha class 1A member 1)
- MATN2 (matrilin 2)
- NAMPT (nicotinamide phosphoribosyltransferase)
- NFIL3 (nuclear factor, interleukin 3 regulated)
- NR4A1 (nuclear receptor subfamily 4 group A member 1)
- NR4A2 (nuclear receptor subfamily 4 group A member 2)
- PAPSS2 (3'-phosphoadenosine 5'-phosphosulfate synthase 2)
- PELI1 (pellino E3 ubiquitin protein ligase 1)
- PMAIP1 (phorbol-12-myristate-13-acetate-induced protein 1)
- PRKAR2B (protein kinase cAMP-dependent type II regulatory subunit beta)
- RGS1 (regulator of G protein signaling 1)
- RGS2 (regulator of G protein signaling 2)
- RHOB (ras homolog family member B)
- SAT1 (spermidine/spermine N1-acetyltransferase 1)
- SCD (stearoyl-CoA desaturase)
- SCPEP1 (serine carboxypeptidase 1)
- SCUBE2 (signal peptide, CUB domain and EGF like domain containing 2)
- SDC2 (syndecan 2)
- SERPINA3 (serpin family A member 3)
- SIK1 (salt inducible kinase 1)
- SKAP2 (src kinase associated phosphoprotein 2)
- SLC39A6 (solute carrier family 39 member 6)
- SNTB2 (syntrophin beta 2)
- SRPX (sushi repeat containing protein X-linked)
- STK3 (serine/threonine kinase 3)
- STOM (stomatin)
- STXBP1 (syntaxin binding protein 1)
- TFAP2C (transcription factor AP-2 gamma)
- TFRC (transferrin receptor)
- TOB1 (transducer of ERBB2, 1)
- TSC22D3 (TSC22 domain family member 3)
- TXNIP (thioredoxin interacting protein)
- WIPI1 (WD repeat domain, phosphoinositide interacting 1)
- ZNF331 (zinc finger protein 331)

Down-regulated or lower (63):
- CASP7 (caspase 7)
- EMX2 (empty spiracles homeobox 2)
- NUP62 (nucleoporin 62)
- MMP9 (matrix metallopeptidase 9)
- FOSL1 (FOS like 1, AP-1 transcription factor subunit)
- CD24 (CD24 molecule)
- BEX1 (brain expressed X-linked 1)
- FHL2 (four and a half LIM domains 2)
- CEACAM5 (CEA cell adhesion molecule 5)
- CXCL8 (C-X-C motif chemokine ligand 8)
- SORD (sorbitol dehydrogenase)
- TARP (TCR gamma alternate reading frame protein)
- ADRB2 (adrenoceptor beta 2)
- SLC19A1 (solute carrier family 19 member 1)
- MAP7 (microtubule associated protein 7)
- VIM (vimentin)
- CDH2 (cadherin 2)
- ACSL5 (acyl-CoA synthetase long chain family member 5)
- LDHB (lactate dehydrogenase B)
- HOPX (HOP homeobox)
- MYC (MYC proto-oncogene, bHLH transcription factor)
- LTF (lactotransferrin)
- IPCEF1 (interaction protein for cytohesin exchange factors 1)
- SLC39A8 (solute carrier family 39 member 8)
- SERPINE1 (serpin family E member 1)
- CEACAM6 (CEA cell adhesion molecule 6)
- JADE2 (jade family PHD finger 2)
- TACSTD2 (tumor associated calcium signal transducer 2)
- SMAGP (small cell adhesion glycoprotein)
- CIAPIN1 (cytokine induced apoptosis inhibitor 1)
- SINHCAF (SIN3-HDAC complex associated factor)
- GSTO1 (glutathione S-transferase omega 1)
- ADORA2B (adenosine A2b receptor)
- MRPL15 (mitochondrial ribosomal protein L15)
- LPAR1 (lysophosphatidic acid receptor 1)
- TSPAN8 (tetraspanin 8)
- CDC25A (cell division cycle 25A)
- TLE2 (TLE family member 2, transcriptional corepressor)
- AQP3 (aquaporin 3 (Gill blood group))
- BIRC2 (baculoviral IAP repeat containing 2)
- LAMB3 (laminin subunit beta 3)
- HMGA2 (high mobility group AT-hook 2)
- AKR1C3 (aldo-keto reductase family 1 member C3)
- PLAC8 (placenta associated 8)
- FOLR1 (folate receptor alpha)
- ZNF22 (zinc finger protein 22)
- ERG (ETS transcription factor ERG)
- STEAP1 (STEAP family member 1)
- IL1B (interleukin 1 beta)
- ABL1 (ABL proto-oncogene 1, non-receptor tyrosine kinase)
- GOLGA8A (golgin A8 family member A)
- AMD1 (adenosylmethionine decarboxylase 1)
- ATF1 (activating transcription factor 1)
- HOXA10 (homeobox A10)
- CXCL1 (C-X-C motif chemokine ligand 1)
- EMP1 (epithelial membrane protein 1)
- IGF2BP3 (insulin like growth factor 2 mRNA binding protein 3)
- PODXL (podocalyxin like)
- GCNT1 (glucosaminyl (N-acetyl) transferase 1)
- CCL20 (C-C motif chemokine ligand 20)
- SUV39H1 (SUV39H1 histone lysine methyltransferase)
- TSKU (tsukushi, small leucine rich proteoglycan)
- SPRY2 (sprouty RTK signaling antagonist 2)
